# LJP008 HEPG2 24H-BIX-01294-3.33

Organism: Homo sapiens
Source: Enrichr library LINCS L1000 Chem Pert
Set type: genes differentially expressed after treatment with a drug or compound
Resource: https://clue.io/

Up-regulated or higher (39):
- ABCC5 (ATP binding cassette subfamily C member 5)
- ACLY (ATP citrate lyase)
- ADD3 (adducin 3)
- ALDOC (aldolase, fructose-bisphosphate C)
- BMP2 (bone morphogenetic protein 2)
- BST2 (bone marrow stromal cell antigen 2)
- CCL2 (C-C motif chemokine ligand 2)
- CD55 (CD55 molecule (Cromer blood group))
- CEACAM6 (CEA cell adhesion molecule 6)
- CRELD2 (CRELD disulfide isomerase 2)
- DHRS2 (dehydrogenase/reductase 2)
- ELOVL5 (ELOVL fatty acid elongase 5)
- FDFT1 (farnesyl-diphosphate farnesyltransferase 1)
- FGFR3 (fibroblast growth factor receptor 3)
- GAREM1 (GRB2 associated regulator of MAPK1 subtype 1)
- GNAQ (G protein subunit alpha q)
- HLA-DQA1 (major histocompatibility complex, class II, DQ alpha 1)
- HMGCS1 (3-hydroxy-3-methylglutaryl-CoA synthase 1)
- IGFBP3 (insulin like growth factor binding protein 3)
- IQGAP1 (IQ motif containing GTPase activating protein 1)
- ITM2C (integral membrane protein 2C)
- NBPF10 (NBPF member 10)
- PLAT (plasminogen activator, tissue type)
- PNMA2 (PNMA family member 2)
- RAB15 (RAB15, member RAS oncogene family)
- RAD23B (RAD23 nucleotide excision repair protein B)
- SEC63 (SEC63 protein translocation regulator)
- SLC4A4 (solute carrier family 4 member 4)
- SOBP (sine oculis binding protein homolog)
- SORL1 (sortilin related receptor 1)
- SPINK1 (serine peptidase inhibitor Kazal type 1)
- STXBP1 (syntaxin binding protein 1)
- TNFSF10 (TNF superfamily member 10)
- TPSAB1 (tryptase alpha/beta 1)
- TRIB2 (tribbles pseudokinase 2)
- UCP2 (uncoupling protein 2)
- WNT5A (Wnt family member 5A)
- XIST (X inactive specific transcript)
- ZNF331 (zinc finger protein 331)

Down-regulated or lower (34):
TCFL5 DKK1 CDC42 MT1G G0S2 PDLIM5 IER3 TDO2 CA12 VCAN EREG CSTA PGAM1 SDC2 SCGB2A2 EIF1AY PLK1 DPT SELENOP TPD52L1 TGFBI SLC38A2 HBD ITM2A CRIP1
CRABP1 KDM5D GRB14 IL1RN MS4A1 SLC16A7 DDX3Y ARPP19 CD36
